JAG1 OE human GSE16906 sample 67
Homo sapiens, Enrichr library Gene Perturbations from GEO

Study: GSE16906
Set type: genes differentially expressed after knockdown, knockout, mutation or overexpression of the named gene
Resource: http://www.ncbi.nlm.nih.gov/geo/

Up-regulated or higher (283):
HSPB1, EPS8, ZFAS1, TALDO1, XPOT, SDC2, LAMC1, RABGAP1, GARS1, DPYSL2, CYTOR, DSTN, PLAT, WARS1, KCNE4, FBXO30, FTL, RAB6A, ENOPH1, WFDC1, KARS1, SLC2A1, TNS3, PPP1R14A, REEP3,
EIF1B, TBCA, MORF4, STAT1, NCOA7, DBNDD2, CNIH1, DSP, NUPR1, CHSY1, JAG1, GTF3C6, ENC1, HSPA1A, ZNF469, SCOC, C5orf46, STRAP, VCAN, CTSC, LGMN, MICU2, GLRX2, ARPC2, TPM1,
INHBA, ANOS1, COL1A1, SERINC1, FERMT2, DKK3, SORBS1, KRT18, ADAM12, DYNC1LI1, OAT, LASP1, PLPPR4, PEAK1, ACVR1, RASSF3, CXXC5, ADAMTS5, POMP, HEY1, NXN, FHL1, SHMT2, RAB1A, CRYAB,
CDYL, RSL24D1, ITGA1, TMEM47, SERINC5, INTS13, MAPK6, NCKAP1, CSRP2, RPS3, CHCHD10, THY1, PRDX4, CALM1, F2RL1, EEF1A1P9, COL1A2, NTN4, SOD1, OLFML2B, HEYL, WNT2, SASH1, H2AZ1, EPAS1,
WDR41, PLPP1, CYCS, GHITM, SELENOW, PLS3, PSMA1, UNC5B, COL5A2, ENAH, EPDR1, CNN1, ACTA2, CAP2, LAMA4, RPS4X, TMEM45A, EMILIN2, FAM177A1, RNF11, ITGA5, ETS1, KCND2, SBDS, SPARC,
RBM24, MTHFD2, KLF10, ITGAV, MCAM, FKBP9, NOTCH3, ANXA6, ACTR10, MSMO1, TP53I3, MYL12A, NARS1, GADD45A, ASNS, TGFB2, HERPUD1, RPS29, FSTL1, ETFA, GPX8, TRIM37, MRFAP1, SHOC2, MAGED2,
PSAT1, ACTB, IARS1, S100A11, RAP1B, MYOF, SH3RF1, ARF4, EIF4EBP1, DAD1, ATF4, PDGFRB, NCALD, TCEAL9, NACA, SLC3A2, HES4, EBF1, MSRB3, COL5A3, IFNGR1, RRAS, DEGS1, CD55, NID2,
TUFT1, UBE2Q2, MIR22HG, PAG1, KIFBP, MTCH1, SNAI2, H2BC12, ARSJ, LAMB1, CFL2, PDLIM1, ID3, CDKN1A, COL3A1, F2R, RFTN1, STX17-AS1, ACTG2, YARS1, PRSS23, FAT1, SPATS2L, TARS1, SAT1,
GOLPH3, POSTN, EIF2S2, ILK, ACTC1, NQO1, EFHD1, POPDC3, DDIT4, MYLK, RAB23, MYL12B, PPA1, IER5, LURAP1L, CRISPLD2, PDCD10, RCN1, SLC1A4, PRDX6, LOC654342, HSPA2, EDN1, HTRA1, HSPA13,
HIF1A, PHGDH, STC2, NIBAN1, COL6A2, RPS3A, MARS1, COL6A3, PRAG1, COL4A1, STK38L, LHFPL2, COL8A1, SPON2, APBB1IP, ISCU, SGK1, CHST15, TRIB3, NREP, PHLDA2, SLC7A11, CREB3L1, DPM1, IGFBP3,
EEF1B2, TGFBI, RPL39, TNFSF4, ASCC3, RPL41, ID4, DEPTOR, COX7A2, WNT5A, TES, NPTN, COPB1, COL5A1, CDKN2B, MCL1, NEXN, CAV2, DCAF6, PTS, PCK2, LUM, IER3, TRIM22, CCN2,
ADAMTS2, SPHK1, MYO1B, SMG1P5, CAP1, CEBPB, UBA2, C11orf96

Down-regulated or lower (317):
NEK7, PCDHGA12, BTBD3, WFS1, PEBP1, MYH10, SNRPB, CCNI, JUP, CD81, YBX1, LBH, CBX1, HLA-C, CAVIN1, GLIS2, PCBP1, SULF1, NBPF15, IRF2BPL, SDC4, IFITM2, CALR, OXTR, OLFML3,
CD99, LITAF, TUBB3, ATP6AP1, BDKRB2, NEFM, NBPF11, ZYX, RAB8A, SRSF9, NET1, COTL1, MT2A, MT1F, MT1HL1, ALCAM, FKBP1A, MMP10, PTMAP5, VCP, LY6E, VASN, MGP, SH3BP4, NBPF14,
SMURF2, HLA-G, RPL28, BTN3A2, S100A16, MIR1244-3, PSMB3, HGS, YWHAQ, TXNDC12, VAT1, UBL5, FBN1, DRAP1, ITGA2, MT1X, C1orf198, CTNNAL1, TRAM2, IGFBP5, GLIPR1, PSG5, CAPZB, MIR503, GABARAPL1,
HEG1, F3, ACADVL, H3P6, LOX, RPL13AP6, RGMB, ASAP2, APPL2, MXRA8, CTSL, GJA1, GAS6, HNRNPA1, MGLL, LOC100507165, MAN2A1, TUBB, EFEMP2, MYDGF, TSPAN4, TMEM158, GABARAP, PSMB6, AXL,
ATXN10, RRM2, AMZ2, GANAB, SLC35B2, DBN1, HMGN2, EMP3, PLOD1, SEM1, LGALS3BP, UBA1, CD151, FILIP1L, MEST, TPBG, BASP1, MIR503HG, PSMD2, ITPRID2, RAC2, ARL6IP5, SLC39A10, ANKRD13A, HSP90AA1,
PLXNB2, MT1E, CCDC92, NEAT1, H3-3B, DNAJB11, P4HB, DCTD, NEDD8, ATP5MC3, CRELD2, FHL2, HLA-B, HDGF, PABPC3, RAB34, FRMD6, RPL34, CLDN11, HYOU1, RGCC, PLIN3, COX7C, CD63, JPT1,
TSPO, FLNC, ETHE1, HMGA1, TUBB4B, CARD16, RND3, LTBP2, DIRC3, PKM, CAPNS1, VOPP1, GLRX, LIMA1, MGAT5, MT-ND3, ADM, DAB2, SNHG19, PKD2, PAMR1, HSP90B1, SH3BGRL3, ARPC1A, CERS2,
CDC42EP3, VEGFC, BEX1, ELL2, MT1H, LOC100505584, CYBRD1, SBF2-AS1, VKORC1, CTSK, TRIM28, MET, SRPX, SNRPG, CCN1, COPRS, FSCN1, EIF4H, SHC1, DDOST, LOXL4, MAGED1, MMP1, SLC20A1, PTMA,
ARPC1B, TMEM200A, ACTBP9, RAP1A, NONO, OSR2, KANK2, GRAMD2B, OGFRL1, ECI2, DRAM1, RPL9, FBLN5, ISLR, BLOC1S5, NPC2, CEMIP, NR2F1, FGF7, LRRC17, MT-CO2, NT5E, CD274, IFNGR2, FIBIN,
FLNB, TMEM98, MARCKSL1, IGFBP4, FAU, KRT19, TNFRSF12A, SLC25A5, NR2F2, HLA-J, RHOBTB3, POLR2L, SYTL5, MMP3, MGARP, MT-ND2, MIR100HG, GPX4, HLA-F, TGM2, CALB2, CD9, UGCG, PDGFRA, GTF2IP1,
PANX1, TNC, PFN1, UBB, PLAUR, NBPF9, SSR2, FXYD5, FJX1, CITED2, RPL36, MBOAT7, PPIB, SERPINE1, DKK1, HSPA8, PDGFC, PTN, ATP5MG, CS, EGR1, PHB2, ATP2B1, DDX47, AMIGO2,
ZFP36L2, SDF4, VAT1L, GPRC5A, PRKAR1A, HEXB, CCND1, BRI3, PDIA6, KRTAP1-5, PTTG1, NDUFA13, CD44, CHCHD2, SOX4, EEF2, GYPC, ANTXR2, S100A13, NBL1, BZW1, CHIC2, KRT34, MVP, ST3GAL5,
FLNA, SRGN, RPS13, ASPH, FLOT1, PAM, NAT14, ZMPSTE24, MAP3K7CL, ACO1, WLS, RPL22L1, IFITM1, MT1G, PRNP, MXRA5, TFPI2
